# geldanamycin-6946

Organism: Homo sapiens
Source: Harmonizome dataset CMAP Signatures of Differentially Expressed Genes for Small Molecules
Set type: small molecule perturbation
Association: gene-small molecule associations by differential expression of gene following small molecule perturbation
Measurement: gene expression by microarray

Increased expression (100):
AGR2, ALDH3A1, ALDH3B1, ALOX12P2, ANG, AOX1, ARHGEF16, ARHGEF2, BCL2L1, CA1, CCNG2, CHORDC1, CPE, CREB3L2, CRELD1, CRELD2, CSRP2, CTBS, DHODH, DHRS2, DNAJA1, DNAJB1, DNAJB4, DNAJB9, DNAJC12,
DTX2P1-UPK3BP1-PMS2P11, DUSP3, EDRF1, ENTPD7, FBXO31, FKBP14, FNDC3B, GBP2, GFPT1, GLRX, HERPUD1, HMGCS1, HMOX1, HSP90AB1, HSP90B1, HSPA13, HSPA1A, HSPA4L, HSPA5, HSPA6, HSPH1, HYOU1, IFI6, INO80D, KLHL25,
KREMEN2, LMAN1, LRP5L, MANF, NR3C1, NUCB2, OGA, P4HA2, PDE4DIP, PDIA4, PGM3, PLEKHB1, POPDC3, PRSS16, RFPL3, RGS2, RPL13P5, RPS14, RRN3P1, SCN10A, SDF2L1, SEL1L, SERP1, SERPINH1, SETX,
SH3BGR, SLC1A4, SLC26A2, SLC29A1, SLC7A11, SOX9, ST3GAL5, STIP1, TENT5C, TES, TMEFF1, TMEM41B, TMEM50B, TSPYL2, TUBA3C, ULBP2, VLDLR, WARS1, WDR62, WIPI1, ZCCHC24, ZNF10, ZNF165, ZNF227, ZNF419

Decreased expression (100):
- ACKR3 (atypical chemokine receptor 3)
- ANKRD36B (ankyrin repeat domain 36B)
- ARHGAP12 (Rho GTPase activating protein 12)
- ASTE1 (asteroid structure-specific endonuclease 1)
- BAGE (B melanoma antigen)
- BYSL (bystin like)
- C5 (complement C5)
- CCDC88C (coiled-coil and HOOK domain protein 88C)
- CEBPA (CCAAT enhancer binding protein alpha)
- CHIC2 (cysteine rich hydrophobic domain 2)
- CISH (cytokine inducible SH2 containing protein)
- CLEC16A (C-type lectin domain containing 16A)
- DDX31 (DEAD-box helicase 31)
- DENND1B (DENN domain containing 1B)
- DNAAF2 (dynein axonemal assembly factor 2)
- DSN1 (DSN1 component of MIS12 kinetochore complex)
- DTWD1 (DTW motif tRNA-uridine aminocarboxypropyltransferase 1)
- DUSP4 (dual specificity phosphatase 4)
- E2F8 (E2F transcription factor 8)
- EGR3 (early growth response 3)
- ELF3 (E74 like ETS transcription factor 3)
- ENDOD1 (endonuclease domain containing 1)
- ERCC3 (ERCC excision repair 3, TFIIH core complex helicase subunit)
- FBXL15 (F-box and leucine rich repeat protein 15)
- FBXL4 (F-box and leucine rich repeat protein 4)
- FJX1 (four-jointed box kinase 1)
- GPR19 (G protein-coupled receptor 19)
- GTPBP3 (GTP binding protein 3, mitochondrial)
- HILPDA (hypoxia inducible lipid droplet associated)
- HIRA (histone cell cycle regulator)
- HOXC11 (homeobox C11)
- HSPBAP1 (HSPB1 associated protein 1)
- ID1 (inhibitor of DNA binding 1)
- IER2 (immediate early response 2)
- IFT81 (intraflagellar transport 81)
- IL17RB (interleukin 17 receptor B)
- IRS1 (insulin receptor substrate 1)
- JADE3 (jade family PHD finger 3)
- KIFAP3 (kinesin associated protein 3)
- KLF10 (KLF transcription factor 10)
- LOC202181
- LRFN4 (leucine rich repeat and fibronectin type III domain containing 4)
- LTBR (lymphotoxin beta receptor)
- MAFB (MAF bZIP transcription factor B)
- MAP6D1 (MAP6 domain containing 1)
- MCM10 (minichromosome maintenance 10 replication initiation factor)
- MLYCD (malonyl-CoA decarboxylase)
- MYC (MYC proto-oncogene, bHLH transcription factor)
- NALF2 (NALCN channel auxiliary factor 2)
- NCS1 (neuronal calcium sensor 1)
- NECTIN2 (nectin cell adhesion molecule 2)
- NFKBIA (NFKB inhibitor alpha)
- NRGN (neurogranin)
- NRIP1 (nuclear receptor interacting protein 1)
- P2RY2 (purinergic receptor P2Y2)
- PALB2 (partner and localizer of BRCA2)
- PALS2 (protein associated with LIN7 2, MAGUK p55 family member)
- PCF11 (PCF11 cleavage and polyadenylation factor subunit)
- PLK2 (polo like kinase 2)
- PMS1 (PMS1 homolog 1, mismatch repair system component)
- POLR1G (RNA polymerase I subunit G)
- POMGNT1 (protein O-linked mannose N-acetylglucosaminyltransferase 1 (beta 1,2-))
- PRKCD (protein kinase C delta)
- QTRT1 (queuine tRNA-ribosyltransferase catalytic subunit 1)
- RBM14 (RNA binding motif protein 14)
- RBM4B (RNA binding motif protein 4B)
- RPL23AP7 (ribosomal protein L23a pseudogene 7)
- RPUSD2 (RNA pseudouridine synthase domain containing 2)
- RSAD1 (radical S-adenosyl methionine domain containing 1)
- SCO2 (synthesis of cytochrome C oxidase 2)
- SFMBT1 (Scm like with four mbt domains 1)
- SH2B2 (SH2B adaptor protein 2)
- SLCO4A1 (solute carrier organic anion transporter family member 4A1)
- SMAD7 (SMAD family member 7)
- SPATA2L (spermatogenesis associated 2 like)
- ST6GALNAC2 (ST6 N-acetylgalactosaminide alpha-2,6-sialyltransferase 2)
- SYTL2 (synaptotagmin like 2)
- TBCCD1 (TBCC domain containing 1)
- TEDC2 (tubulin epsilon and delta complex 2)
- TFB2M (transcription factor B2, mitochondrial)
- TFRC (transferrin receptor)
- TGIF1 (TGFB induced factor homeobox 1)
- TM7SF3 (transmembrane 7 superfamily member 3)
- TMA16 (translation machinery associated 16 homolog)
- TMEM168 (transmembrane protein 168)
- TNFRSF12A (TNF receptor superfamily member 12A)
- TOE1 (target of EGR1, exonuclease)
- TPTE (transmembrane phosphatase with tensin homology)
- TRIM45 (tripartite motif containing 45)
- TRIP10 (thyroid hormone receptor interactor 10)
- TTC13 (tetratricopeptide repeat domain 13)
- TTI1 (TELO2 interacting protein 1)
- TWNK (twinkle mtDNA helicase)
- TWSG1 (twisted gastrulation BMP signaling modulator 1)
- USP36 (ubiquitin specific peptidase 36)
- VSIG10 (V-set and immunoglobulin domain containing 10)
- VWA1 (von Willebrand factor A domain containing 1)
- WASF1 (WASP family member 1)
- ZNF692 (zinc finger protein 692)
- ZW10 (zw10 kinetochore protein)
